Organism: Homo sapiens
Source: Enrichr library LINCS L1000 Chem Pert
Set type: genes differentially expressed after treatment with a drug or compound
Resource: https://clue.io/

Up-regulated or higher (196):
UBE2C, EMC7, HNF4G, CAPRIN1, NREP, EPS8L1, AK2, ADCY2, LAP3, DCUN1D4, HYMAI, PRKAG2, PODNL1, ARHGAP35, FLJ42627, PSMB8, IGHM, AMZ2, DYNLT1, CILP, STIMATE, PHGDH, CHD7, DICER1, IKBKE,
FBXL12, AURKA, CCND3, AAK1, ZC3H7B, HADHA, AP2S1, KIF5C, FZD3, BBX, TACSTD2, VWA7, PNOC, UTP14A, AKR1B1, POLG2, GYG2, BSPRY, CCDC25, DNAI2, HTATSF1, DERA, CAPZA2, COPZ2, DCTN5,
ABCA5, C3AR1, FAIM, ATG4B, CYLD, REEP5, SH3BP5, C1QA, TKFC, CHD8, CHMP1B, EDA, ANXA4, CAPN10, COX7C, HDGFL3, ASRGL1, NKAPD1, PPCDC, ARL4C, KLHL21, ATP1A1, TRAPPC3, GTF2H3, HEMK1,
FBL, ACAN, ITPR1, BTD, CPD, RAD51C, ARHGAP28, FNBP1, CNPY2, HIGD2A, BCLAF1, GABRB3, NOP16, NSMAF, AASS, BIRC2, IGFBP1, EIF4EBP2, LST1, EN1, DGCR11, GPR22, DUSP5, MPIG6B, CCKAR,
CCR9, ABCA4, FAH, ARID1A, PAX4, SPIDR, XK, CDKN1C, AKAP8L, CACNG4, HLF, ABRAXAS2, ARHGEF3, BDH2, HSP90B1, CNTN1, HLTF, CACNG5, AKAP9, CALM3, PLCE1, EDEM3, HERC6, HSPH1, EIF4B,
ANKRA2, HOMER2, SIRT3, UBE3B, RITA1, CIAO3, APOE, RHOV, HNRNPAB, CTBP1, BTG3, SORBS3, ANKRD36BP2, OR10H2, HCRT, PLS1, ARL6IP1, NABP1, CCDC59, BAP1, TGFB2, MPC2, GLP2R, NPEPL1, GYPA,
CDC27, DDX28, HCG4B, CHRNA9, ERAL1, MTHFD2, ARHGAP33, GPR107, GOLGA2, CDC40, AGRN, TBKBP1, ATP11A, COL11A2, TAF4, GRN, ALG8, DYNC1LI1, ATP5F1C, ACAP1, CD44, CST8, HADHB, JPT2, C5,
CRKL, DNTTIP2, CRBN, AP1S1, MAP4K5, ARRB2, GHR, AQP1, CCL25, EZH2, RPA1, CEP76, BRCA2, PTK2B, REG1CP, ZNF586, TLCD3A, ESR1, RER1, DCLK1, NOTCH1

Down-regulated or lower (80):
- AASDHPPT (aminoadipate-semialdehyde dehydrogenase-phosphopantetheinyl transferase)
- ABCE1 (ATP binding cassette subfamily E member 1)
- ADCK2 (aarF domain containing kinase 2)
- ADSL (adenylosuccinate lyase)
- AKTIP (AKT interacting protein)
- AOX1 (aldehyde oxidase 1)
- API5 (apoptosis inhibitor 5)
- APOBEC1 (apolipoprotein B mRNA editing enzyme catalytic subunit 1)
- ARHGEF17 (Rho guanine nucleotide exchange factor 17)
- ARMH3 (armadillo like helical domain containing 3)
- ATP2B1 (ATPase plasma membrane Ca2+ transporting 1)
- ATP9A (ATPase phospholipid transporting 9A)
- B4GALT3 (beta-1,4-galactosyltransferase 3)
- BAIAP3 (BAI1 associated protein 3)
- BHLHE40 (basic helix-loop-helix family member e40)
- BLTP2 (bridge-like lipid transfer protein family member 2)
- BMAL1 (basic helix-loop-helix ARNT like 1)
- C2 (complement C2)
- CACNB1 (calcium voltage-gated channel auxiliary subunit beta 1)
- CAPNS1 (calpain small subunit 1)
- CAPRIN1 (cell cycle associated protein 1)
- CCDC33 (coiled-coil domain containing 33)
- CCDC40 (coiled-coil domain 40 molecular ruler complex subunit)
- CCPG1 (cell cycle progression 1)
- CD164 (CD164 molecule)
- COCH (cochlin)
- COMT (catechol-O-methyltransferase)
- COPB2 (coat protein complex I subunit beta 2)
- COX7A2 (cytochrome c oxidase subunit 7A2)
- CROCCP3 (CROCC pseudogene 3)
- CSGALNACT2 (chondroitin sulfate N-acetylgalactosaminyltransferase 2)
- DAXX (death domain associated protein)
- DNASE2 (deoxyribonuclease 2, lysosomal)
- DTX2 (deltex E3 ubiquitin ligase 2)
- EGFR (epidermal growth factor receptor)
- EHD2 (EH domain containing 2)
- ENPP4 (ectonucleotide pyrophosphatase/phosphodiesterase 4)
- ETF1 (eukaryotic translation termination factor 1)
- EYA2 (EYA transcriptional coactivator and phosphatase 2)
- FERMT2 (FERM domain containing kindlin 2)
- FGFR2 (fibroblast growth factor receptor 2)
- FKBP4 (FKBP prolyl isomerase 4)
- FOLH1 (folate hydrolase 1)
- GBE1 (1,4-alpha-glucan branching enzyme 1)
- GLRX (glutaredoxin)
- GRIN1 (glutamate ionotropic receptor NMDA type subunit 1)
- H2AC16 (H2A clustered histone 16)
- H2BC8 (H2B clustered histone 8)
- HESX1 (HESX homeobox 1)
- HUNK (hormonally up-regulated Neu-associated kinase)
- HUS1 (HUS1 checkpoint clamp component)
- IFFO1 (intermediate filament family orphan 1)
- IL1R1 (interleukin 1 receptor type 1)
- JADE2 (jade family PHD finger 2)
- JMJD6 (jumonji domain containing 6, arginine demethylase and lysine hydroxylase)
- KAZALD1 (Kazal type serine peptidase inhibitor domain 1)
- KCNJ16 (potassium inwardly rectifying channel subfamily J member 16)
- KCNK5 (potassium two pore domain channel subfamily K member 5)
- KIAA0509
- KRT85 (keratin 85)
- LIPA (lipase A, lysosomal acid type)
- LOC100170939
- LSR (lipolysis stimulated lipoprotein receptor)
- METTL4 (methyltransferase 4, N6-adenosine)
- MVB12B (multivesicular body subunit 12B)
- NAV2 (neuron navigator 2)
- NOC2L (NOC2 like nucleolar associated transcriptional repressor)
- NR4A3 (nuclear receptor subfamily 4 group A member 3)
- NRP1 (neuropilin 1)
- PCM1 (pericentriolar material 1)
- PDE4DIP (phosphodiesterase 4D interacting protein)
- PPFIBP2 (PPFIB scaffold protein 2)
- PPIA (peptidylprolyl isomerase A)
- PRKCI (protein kinase C iota)
- RPAP1 (RNA polymerase II associated protein 1)
- RRN3 (RNA polymerase I transcription factor RRN3)
- SLF2 (SMC5/6 complex localization factor 2)
- SPAG7 (sperm associated antigen 7)
- TAT (tyrosine aminotransferase)
- TRMT13 (tRNA methyltransferase 13)

Gene list: CPC006 HCC515 6H-BRD-K92317137-10.0
